# Tetracycline (hydrochloride)_CFPAC-1

Organism: Homo sapiens
Source: Harmonizome dataset Tahoe Therapeutics Tahoe 100M Perturbation Atlas
Set type: drug perturbation
Association: gene-drug perturbation associations by differential expression of gene following drug perturbation
Measurement: gene expression by RNA-seq

Tetracycline (hydrochloride) perturbation in CFPAC-1 cell line (Tahoe Therapeutics)

Increased expression (100):
- MT2A (metallothionein 2A)
- ENO1 (enolase 1)
- MAML2 (mastermind like transcriptional coactivator 2)
- TANC2 (tetratricopeptide repeat, ankyrin repeat and coiled-coil containing 2)
- ITGA2 (integrin subunit alpha 2)
- ALCAM (activated leukocyte cell adhesion molecule)
- SYNE2 (spectrin repeat containing nuclear envelope protein 2)
- BACE2 (beta-secretase 2)
- EHBP1 (EH domain binding protein 1)
- GBE1 (1,4-alpha-glucan branching enzyme 1)
- ESYT2 (extended synaptotagmin 2)
- IFI27 (interferon alpha inducible protein 27)
- DST (dystonin)
- DCBLD2 (discoidin, CUB and LCCL domain containing 2)
- RAD51B (RAD51 paralog B)
- APP (amyloid beta precursor protein)
- MCL1 (MCL1 apoptosis regulator, BCL2 family member)
- FNDC3B (fibronectin type III domain containing 3B)
- FTH1 (ferritin heavy chain 1)
- DTNA (dystrobrevin alpha)
- SAMD4A (sterile alpha motif domain containing 4A)
- ZNF148 (zinc finger protein 148)
- BNIP3L (BCL2 interacting protein 3 like)
- RPS3 (ribosomal protein S3)
- RPS12 (ribosomal protein S12)
- MICU1 (mitochondrial calcium uptake 1)
- ANGPTL4 (angiopoietin like 4)
- MACF1 (microtubule actin crosslinking factor 1)
- HMGA2 (high mobility group AT-hook 2)
- HSP90AA1 (heat shock protein 90 alpha family class A member 1)
- BNIP3 (BCL2 interacting protein 3)
- NCKAP5 (NCK associated protein 5)
- KIF13B (kinesin family member 13B)
- AGAP1 (ArfGAP with GTPase domain, ankyrin repeat and PH domain 1)
- PRELID2 (PRELI domain containing 2)
- ATXN1 (ataxin 1)
- PFKFB3 (6-phosphofructo-2-kinase/fructose-2,6-biphosphatase 3)
- ARHGAP5 (Rho GTPase activating protein 5)
- NFE2L1 (NFE2 like bZIP transcription factor 1)
- BCAR3 (BCAR3 adaptor protein, NSP family member)
- SIPA1L3 (signal induced proliferation associated 1 like 3)
- HPCAL1 (hippocalcin like 1)
- HMGB2 (high mobility group box 2)
- B4GALT4 (beta-1,4-galactosyltransferase 4)
- DOCK5 (dedicator of cytokinesis 5)
- MXI1 (MAX interactor 1, dimerization protein)
- SYNRG (synergin gamma)
- MYH9 (myosin heavy chain 9)
- TOP2A (DNA topoisomerase II alpha)
- ITGA6 (integrin subunit alpha 6)
- CAMK1D (calcium/calmodulin dependent protein kinase ID)
- SERPINA1 (serpin family A member 1)
- FHIP1A (FHF complex subunit HOOK interacting protein 1A)
- TRIO (trio Rho guanine nucleotide exchange factor)
- PLOD2 (procollagen-lysine,2-oxoglutarate 5-dioxygenase 2)
- ARHGAP23 (Rho GTPase activating protein 23)
- SRP54 (signal recognition particle 54)
- ST3GAL1 (ST3 beta-galactoside alpha-2,3-sialyltransferase 1)
- RPS17 (ribosomal protein S17)
- PDZD8 (PDZ domain containing 8)
- FNIP1 (folliculin interacting protein 1)
- RPS7 (ribosomal protein S7)
- ZMIZ1 (zinc finger MIZ-type containing 1)
- VCAN (versican)
- UBA6 (ubiquitin like modifier activating enzyme 6)
- DDIT4 (DNA damage inducible transcript 4)
- MKI67 (marker of proliferation Ki-67)
- FLNB (filamin B)
- NPC1 (NPC intracellular cholesterol transporter 1)
- FAM13A (family with sequence similarity 13 member A)
- BLZF1 (basic leucine zipper nuclear factor 1)
- LIPH (lipase H)
- MCFD2 (multiple coagulation factor deficiency 2, ER cargo receptor complex subunit)
- MBOAT2 (membrane bound glycerophospholipid O-acyltransferase 2)
- MBNL1 (muscleblind like splicing regulator 1)
- TGFB2 (transforming growth factor beta 2)
- AKAP12 (A-kinase anchoring protein 12)
- FLNA (filamin A)
- TPM3 (tropomyosin 3)
- PSD3 (pleckstrin and Sec7 domain containing 3)
- SLC35F5 (solute carrier family 35 member F5)
- TNFRSF10D (TNF receptor superfamily member 10d)
- DRAP1 (DR1 associated protein 1)
- DIP2B (DIP2 acetate--CoA ligase B (putative))
- SACK1A (scaffolding CK1 anchoring protein A)
- ARFGEF1 (ARF guanine nucleotide exchange factor 1)
- ZFP36L1 (ZFP36 like 1 zinc finger CCCH-type)
- PICALM (phosphatidylinositol binding clathrin assembly protein)
- BIRC6 (baculoviral IAP repeat containing 6)
- SDK1 (sidekick cell adhesion molecule 1)
- RPL17-C18orf32 (RPL17-C18orf32 readthrough)
- CMIP (c-Maf inducing protein)
- NBEAL1 (neurobeachin like 1)
- TMF1 (TATA element modulatory factor 1)
- BCL2L1 (BCL2 like 1)
- EFNA5 (ephrin A5)
- NOTCH2 (notch receptor 2)
- ZC3HAV1 (zinc finger CCCH-type containing, antiviral 1)
- RALB (RAS like proto-oncogene B)
- MKRN1 (makorin ring finger protein 1)

Decreased expression (100):
GAPDH, ERO1A, IGFBP3, EIF1, UBC, HSPA5, NAMPT, ACTG1, TMSB4X, HSP90B1, PTMA, MT1X, HLA-B, RPL35A, PABPC1, AHNAK, TSC22D2, ITGB1, POTEF, LOC112694756, COXFA4L3, ANXA2, RBM39, ATP1B1, CXCL8,
CANX, S100A10, SEMA4B, NDRG1, PGK1, IER3, TM4SF1, HIF1A, MAP1LC3B, MMP7, RBPJ, TPT1, SPAG9, F3, WSB1, RPLP1, RAB1A, USP3, RPL34, H1-0, YBX1, PARP14, CTNNA1, RPS23, BIRC3,
CD55, HMGA1, TPM1, RPS6, MARCKS, CP, TAPBP, APOL2, GPCPD1, GNAS, RSRC2, LY6E, NUCKS1, PPDPF, RPS24, DYRK1A, GNB1, G0S2, GARS1, KRT8, FAM3C, HNRNPA2B1, MCTP1, CD2AP, RPS21,
CCNI, LMAN1, DDX5, EIF4A2, DHX15, SLC38A1, DSG2, RPS19, CALM2, RPL4, DEK, RRBP1, WAC, APOL1, TFG, EXT1, IRF1, UGDH, KRT19, EIF4A1, RPL23, TMSB10, ARPC2, PPIB, KDM3A
